Organism: Homo sapiens
Source: Harmonizome dataset LINCS L1000 CMAP Signatures of Differentially Expressed Genes for Small Molecules
Set type: small molecule perturbation
Association: gene-small molecule associations by differential expression of gene following small molecule perturbation
Measurement: gene expression by L1000 assay

Increased expression (16):
- TCL1A (TCL1 family AKT coactivator A)
- GPX3 (glutathione peroxidase 3)
- IRS2 (insulin receptor substrate 2)
- CD59 (CD59 molecule (CD59 blood group))
- MAP4K4 (mitogen-activated protein kinase kinase kinase kinase 4)
- PRAME (PRAME nuclear receptor transcriptional regulator)
- GNA11 (G protein subunit alpha 11)
- PLPP3 (phospholipid phosphatase 3)
- HOXC6 (homeobox C6)
- CXCL12 (C-X-C motif chemokine ligand 12)
- TGFBR2 (transforming growth factor beta receptor 2)
- LTBP3 (latent transforming growth factor beta binding protein 3)
- PMP22 (peripheral myelin protein 22)
- DUSP1 (dual specificity phosphatase 1)
- BASP1 (brain abundant membrane attached signal protein 1)
- 1060P11.3

Decreased expression (30):
- TMSB15A (thymosin beta 15A)
- STK38L (serine/threonine kinase 38 like)
- ACSL3 (acyl-CoA synthetase long chain family member 3)
- CHI3L1 (chitinase 3 like 1)
- ADGRL2 (adhesion G protein-coupled receptor L2)
- ARMCX1 (armadillo repeat containing X-linked 1)
- EZR (ezrin)
- CPE (carboxypeptidase E)
- TMEM45A (transmembrane protein 45A)
- CRABP1 (cellular retinoic acid binding protein 1)
- PTN (pleiotrophin)
- GJA1 (gap junction protein alpha 1)
- INAVA (innate immunity activator)
- WFDC2 (WAP four-disulfide core domain 2)
- RPA3 (replication protein A3)
- S100A14 (S100 calcium binding protein A14)
- GATM (glycine amidinotransferase)
- TRA2A (transformer 2 alpha homolog)
- GLUL (glutamate-ammonia ligase)
- SERPINA1 (serpin family A member 1)
- PRR15L (proline rich 15 like)
- PDZK1 (PDZ domain containing 1)
- MB (myoglobin)
- CETN2 (centrin 2)
- RGCC (regulator of cell cycle)
- KRT23 (keratin 23)
- AK4 (adenylate kinase 4)
- ESR1 (estrogen receptor 1)
- BBOX1 (gamma-butyrobetaine hydroxylase 1)
- SCNN1A (sodium channel epithelial 1 subunit alpha)

Gene list: BRD-K74777906_N-[4-(1,1,1,3,3,3-hexafluoro-2-hydroxypropan-2-yl)phenyl]-3-methoxythiophene-2-sulfonamide_A375_6.0_h_10.0_um
